# PRKCI knockdown 96h HT29

Organism: Homo sapiens
Source: Enrichr library L1000 Kinase and GPCR Perturbations
Set type: genes differentially expressed after knockdown, knockout, mutation or overexpression of the named gene
Resource: https://clue.io/

Up-regulated or higher (300):
AAK1, ABI2, ADAM18, ADAM22, ADPRH, AFF3, AKAP6, AKAP8L, ALOXE3, ANGPT4, ANKLE2, APBB2, B3GALT5, BAGE, BAIAP2L2, BCS1L, BFSP2, BMP10, BRF2, BRMS1, BYSL, C9ORF38, CACNB4, CADM3, CALM2,
CAMK2A, CAMK4, CAMSAP1, CAPN10, CAPN5, CATSPERG, CBR1, CCDC177, CDKL5, CDKN2A-AS1, CHAT, CHRD, CHRNE, CIRSR, CNGB3, CNOT4, COG2, COPS8, CPSF6, CRYBA1, CRYGA, CSTF1, CT55, CTCF, CTNNA3,
DDX18, DGKQ, DHODH, DKFZP434C153, DLGAP1, DNAH17, DNTTIP2, DOK3, DOP1B, DRD3, EBNA1BP2, EDEM1, ELOVL6, EMSY, EP400, EXOSC2, EXOSC4, FAIM, FAM86C1P, FANCA, FKRP, FOXN3-AS2, FSTL4, FZD8, GABRA6,
GJA9, GJB3, GLP2R, GLRA2, GNAT2, GNG13, GNGT1, GPR107, GPR173, GPR3, GPR4, GRIA3, GRIA4, GRIN2D, GRM1, GRM4, GRM7, GUCY2F, H1-1, H2AP, H3-4, HCG4, HCRTR1, HIGD1B, HLCS,
HMGCS1, HOXA2, HOXA4, HOXB8, HOXC5, HOXD11, HOXD9, HSPA1L, HTR1B, IFNA1, IKZF3, IL33R, INPP1, INTS7, ITPK1, JPH3, KCNC1, KCNE1, KCNH1, KDM4D, KDM5A, KIR3DX1, KLHL35, KLHL9, KMT2D,
KRT33A, KRT36, KRT37, LCOR, LDLR, LETM1, LGALS14, LIMK1, LINC00588, LINC01711, LINS1, LMO7, LMTK2, LOC100131510, LOC157562, LRRC3, LY9, MAL, MCPH1, MCRS1, MDC1, MKRN2, MON1B, MOS, MPIG6B,
MRAS, MRPL46, MRPS18C, MTNR1A, MTSS2, NAA10, NCBP1, NCLN, NCOA3, NCOR2, NDOR1, NEUROD2, NFKBIB, NOL12, NOP14-AS1, NOP16, NOVA2, NPAS3, NPY2R, NR3C1, NRG2, NSD3, NSDHL, NSUN7, NTN1,
NUCLEOLIN, NUFIP1, NUP214, OAZ3, ONECUT1, OPCML, OPN1SW, PCDHB11, PCDHB13, PCDHB3, PCDHGA1, PDE11A, PDE7B, PES1, PEX5L, PFKFB1, PIK3C3, PKD2L2, PLA2G3, PLSCR2, PMS2P4, POLR2A, POM121L9P, POMT2, PPP1R37,
PPP2R5A, PPP4R4, PRAMEF11, PRAMEF12, PRDM13, PRDM16, PRKN, PRRG3, PSMD9, PTPN21, PUS1, PWP1, PYCR3, PYGO1, RAB30, RAB40AL, RAE1, RASAL2, RBM12B-AS1, RNF25, RPL27, RPL32, RPL7, RPL9, RPS18,
RS1, RXFP3, SAG, SCARB1, SERPINA3, SGCB, SKIC2, SLC24A2, SLC35C1, SMG6, SMNDC1, SNX11, SPAG4, SPMAP2, SPTSSA, SSUH2, STAP2, SURF2, SYT13, TACR3, TAF1A, TAF1B, TAF4B, TAP2, TAPT1,
TAS2R3, TBL2, TBX2, TEF, TEX10, TEX28, TF, TFIP11, THRB, TIAM1, TMLHE, TMSB10, TNFAIP3, TNNI3K, TNP2, TNR, TOP3A, TPSG1, TRD, TRPC3, TTC22, TTF1, ULK4, UMPS, URB1,
USP22, UTP6, VN1R1, WDR4, WDR74, WNT3, WNT6, XYLB, YJU2, ZC3H15, ZCCHC4, ZFP37, ZIC4, ZNF142, ZNF165, ZNF235, ZNF407, ZNF442, ZNF460, ZNF484, ZNF549, ZNF614, ZNF79, ZNF8, ZSCAN12

Down-regulated or lower (300):
SIGLEC8, S100A4, SDK2, RPL13A, CAPN11, SHOX, GNAT1, TMEM8B, GRN, ARVCF, LOC100130741, ARMCX4, ZNF646, RECK, UPK1B, TAF6, C13ORF41, PPFIA2, BIRC5, LOC100507619, TBK1, ZNF221, DDAH1, SDHA, PPIEL,
CEP250, FKBP6, VENTX, LAMA1, TAF2, TBX4, NPY6RP, ZBTB22, CNGB1, SLC25A30, LOC729164, GNB3, RBP3, ADD1, TBX6, KCND1, TNFSF18, DCAF8, GNL3LP1, PPP4C, GOLGA8G, TTLL3, LOC100129648, TP53AIP1, ID2B,
HTR6, CD5L, DDR1-DT, ZDHHC17, NPAT, HUNK, LOC80054, SLC5A12, PCNA, OR3A2, PGK2, KRT83, HABP4, WFDC8, F11, DCLK2, AMELY, MMP24, KIAA1654, MGAT3, ASCC1, HPSE2, TCL6, ULBP1, DENND2D,
SAXO6, EFCAB6, ING4, C3orf36, ZNF639, CPVL, TAS2R9, HEXA-AS1, NRAS, CRTC1, NUDCD3, FLJ11710, ADCY10, DNM2, SLC30A5, SEMA6C, MUC8, PNLIPRP1, WDTC1, RAD54B, ACAD10, PSG3, ARSD, ECH1, LOC100294145,
RAD21L1, NR1I3, NKX6-1, SAMD14, HYDIN, KCNA4, PTK2, LINC00474, MC2R, CEACAM4, KCNJ5, ZNF287, SPTLC3, CPT2, TIMELESS, AKR7A3, GPR137, PRKD1, BCL2, IVD, SLC1A7, CFAP410, TSHZ2, MAGEB3, KCNC2,
GLI1, PTPRS, HNF4G, FABP2, H2BC12, KLF17P1, TMEM238L, TRPV5, ASIC4, DOP1A, TRBC2, HMX1, DNM1, TTC38, ETFDH, GRM8, H2AC15, LARP7, CYP2B6, LPAL2, TBC1D5, BRF1, EMILIN2, SPDEF, HMGCL,
MPC2, STAT2, RFXAP, FAM149B1, HAP1, DLD, TP53BP1, OTOF, RPS20, SUOX, OR3A1, PAX1, SLC6A7, DCAKD, PLK4, TREH, HDAC3, KRT8, P2RX3, WSCD2, H2BC13, GPR32, NEU2, TAL1, MYH14,
PTAFR, S1PR2, SPEF1, OR3A3, TRMT44, WASHC5, HAGH, BORCS6, RPS19, GNRHR, LOC145678, PROZ, NUDT7, DDO, RFX3, CACNG5, FUT9, PCDH11Y, RPS3A, C14ORF56, CPLX2, IQSEC3, IGH, NIN, FLJ11292,
XCR1, EXOC6B, KNL1, NEU3, ZNF197, GATA2, C2CD5, QSER1, GGA2, MASP2, ADARB1, BRD7P3, KDM5B, HS3ST3B1, SLC13A1, MTA1, GABARAPL3, CYP4A22, IAPP, TMEM212, MAPK4, GAS8-AS1, IGSF9B, SEC24D, PHB2,
DOC2B, NBR2, LOC646934, GAPDH, RGR, CLCN1, PCDH11X, ZHX3, UNC45A, LHB, PKLR, LRP10, GYPE, H2BC11, TTLL5, EPHB4, PVT1, ICMT, TLE6, ACOT11, PLAAT2, ALDH4A1, ZNF154, WDFY3, EFCAB14,
CDK5R1, HDAC6, RPLP0, AKR7A2, TRPM3, PSG1, FOXN1, SLC6A2, ARHGEF12, CCDC28B, HTR1F, CAT, SSTR5, HIF3A, CSRP1, SLC22A7, KRT32, RHO, OR2J2, SLCO1A2, ADRA1A, STMN1, IL21, INTS3, MASP1,
KSR1, ATP10A, GPSM3, KLHDC2, ALDH1B1, TBX1, PPARA, SLC30A4, IL10, CYCS, APAF1, WIF1, OR7E24, CELF3, LINC01558, POFUT2, RPS24, ZNF76, SLC18A3, TKFC, FASTK, CYP2C19, STXBP2, GOLT1B, SDHAP1
